Gene list: Pharmacological Inhibition Heg1-Krit1 Interaction GSE137450 1
Species: Homo sapiens
Database: Enrichr library RNAseq Automatic GEO Signatures Human
Study: GSE137450
Set type: genes differentially expressed between conditions of a GEO RNA-seq study

Up-regulated or higher (250):
ABHD4, ACVR1, ADM2, AFF3, AIFM2, AKAP12, ALPK1, ARHGEF2, ASNS, ATF3, ATF4, ATP6V0D2, ATP6V1B2, BCAN, BCDIN3D, BCL2L2, BLVRB, BMP2, BTG1, C11orf68, C22orf46P, C9orf72, CARS1, CBFA2T2, CBS,
CCNB1IP1, CCNDBP1, CD274, CDC42EP2, CDK19, CDKN1A, CDKN2D, CEACAM19, CEBPG, CHAC1, CHD2, CHIC2, CHMP1B, CIDECP1, CLCN6, CLDN15, CLIP4, CPEB4, CSGALNACT2, CYSTM1, DDIT4, DDX10, DHRS7, DNAJB2, DNAL4,
DNASE1, DPF2, DUSP16, E2F7, EAF1, EIF1, EIF1B, ELF1, ERN1, ESM1, EXOSC6, EZR, FAM219B, FIP1L1, FLYWCH1, FOSL2, FOXF1, FOXO3, FTH1, GABARAPL1, GADD45A, GATA6, GATAD1, GOT1, GTPBP2,
H1-0, H2AC6, H2AJ, HDDC2, HIVEP2, HMOX1, HSD17B14, HSPA9, IFRD1, IRF9, ISG20, JOSD1, JUN, KDM6B, KDM7A, KHNYN, KITLG, KLC2, KLF11, KLF4, KLF6, KLF7, KLHL29, LARP6, LINC02693,
LRIF1, LRRFIP1, LURAP1L, LYPD1, MAFF, MAFG, MAP1LC3B, MAP2, MARS1, MBD1, MEAK7, MED10, MEF2A, MEF2D, MMP1, MORN4, MRAS, MRPS18B, MTHFD2, MTHFR, MTHFSD, MTRNR2L1, MTRNR2L12, MTRNR2L4, MTRNR2L6,
MTRNR2L8, MXD1, NAV3, NDRG1, NFIL3, NFKBIB, NGRN, NIBAN1, NPC1, NR3C1, NRIP3, NSUN5, NT5E, ODC1, OGA, ORAI3, OSMR, PAPPA2, PCK2, PDGFC, PEAR1, PFDN2, PHF1, PHLDA1, PIP4P1,
PLIN2, PPP1R10, PPP1R11, PPP1R15A, PREPL, PRKAB2, PRSS3, PSAT1, PSENEN, PTGS2, PTPRH, PVR, RABGEF1, RAE1, RAP1B, RASGRF2, RCAN1, RCOR1, RHBDD1, RIOK3, RND3, RNF146, RP9, RPP25L, RRN3,
RSL24D1, RTL5, RYBP, SARS1, SAT1, SDSL, SEL1L, SERINC1, SERPINB2, SESN2, SHMT2, SIK2, SLC2A3, SLC31A1, SLC35D2, SLC3A2, SLC6A9, SLC7A11, SLFN5, SMIM19, SMIM29, SNAPC1, SNHG32, SPRED2, SQSTM1,
SRXN1, STC1, STC2, STPG1, STYXL1, SYNE1, SYNE3, TAF12, TCEA1, TERF2IP, TES, TGIF1, THBD, TM6SF1, TMEM167B, TMEM268, TNFRSF10A, TNFRSF12A, TOX4, TRIB3, TSC22D1, TSC22D3, TUFT1, TULP3, TXNIP,
TXNRD1, UAP1, UBR4, VEGFA, VILL, WARS1, WASF1, WASH5P, WBP2, WTAPP1, XPC, XPOT, YARS1, YRDC, ZBTB7B, ZFAND2A, ZFR, ZNF274, ZNF419, ZNF532, ZNF621, ZNF655, ZNF697, ZNF827, ZSWIM6

Down-regulated or lower (250):
CAV1, TYMS, LPCAT1, GIMAP2, MOV10, UTP20, FOXM1, ELAVL1, TIMELESS, GIMAP4, ARHGDIB, NUDT21, SOX7, LAPTM4B, GBGT1, UHRF1, MTHFD1, SCD, CCDC80, DIPK2B, F2R, TGM2, SLFN11, STAT1, ATP5MC1,
ARAP3, EFEMP1, DPYSL2, APOL1, PROCR, POLD1, SHROOM4, ANXA6, MCM5, TFPI2, FAM20C, DHFR, FDFT1, FBXL7, ARHGEF15, PRSS23, POLE2, PAICS, PCNA, P3H3, PGK1, CLEC14A, SPC24, HSPA8, ICMT,
VRK1, SPTLC2, PPP1R16B, SCD5, PSMD13, ALDH7A1, DHX9, FDPS, MCM7, SFXN1, KDELR3, PDE4B, GPI, FADS2, RAD54L, TFDP1, GNAI2, BMX, ACAT2, POLA1, RGS5, C1GALT1C1, MCM6, ORC1, UNG,
RASSF2, ARHGAP28, MTUS1, THOC3, CHTF18, DEPP1, HSD17B4, MMRN2, AGFG2, DHCR24, OSBPL3, ERG, RANBP1, ZWINT, GIMAP1, RPL22L1, SAMHD1, GAS6, SCARA3, ENC1, EMP1, TBCD, ARHGAP18, PIK3C2B, ATAD2,
FOCAD, WDR76, GSDMD, ECSCR, IGFBP4, TPGS2, CYRIA, SPARC, TMEM35A, ACLY, EMCN, PLXNA4, ALDH1A1, FH, CGNL1, LRRC8C, ANGPT2, NCAPG2, CDCA7, ARPC2, CHEK1, NCAPD3, CDC45, INPP5D, ELK3,
HNRNPA3, ACTL6A, GRAP, PREX2, HADH, S1PR3, XXYLT1, TCF19, APOL3, CALR, TSPAN12, PTK2, ADAMTS4, OAT, JUP, SEC24D, ACTB, TNFSF15, IDH2, CNTNAP3, TMED2, UBA7, MCM4, PCLAF, XRCC5,
E2F1, ASCC3, DUT, GALNT1, WWTR1, SMARCC1, TXNDC5, CST1, ATP6V0E2, PLXND1, HSP90B1, APLN, SOX18, CTSC, RRM2, RARB, RIGI, NHSL2, NOX4, CNTNAP3B, SLC25A10, FANCA, BTN3A2, NDC1, SAMD1,
EXOC6, PDIA4, HNRNPR, BCL6B, XRCC6, MYBL2, NAP1L4, CABLES1, CTNNAL1, RRM1, MSMO1, EVA1A, PDIA5, FRY, GIMAP8, POP1, ST6GAL1, NES, MAD2L1, HEATR3, LDHA, AHSA1, HHIP, PLOD1, MSH2,
BLTP2, PRKDC, HELLS, TMPO, RFC5, LRRC45, NOS3, RFC4, OAS3, KDELR2, CSE1L, CADPS2, LXN, PLCL1, ITGA6, NUDT15, PFAS, NCAPD2, DNMT1, PDIA6, KSR2, MCM3, FANCI, FUT8, COL13A1,
HSP90AA1, LDHB, KNTC1, GLO1, MAPRE2, SHMT1, CDC42, MAGED1, RPN1, MCM2, COPS6, PDLIM5, KRT7, MEST, HACD3, RNASE1, SERPINB9, NRGN, MYO1B, SERPIND1, TM4SF18, SLC35F2, TK1, MVD, ARRB1
